# CRCGN016_MCF10A.TP53.M_24H:A18

Organism: Homo sapiens
Source: Harmonizome dataset Carcinogenome Chemical Perturbation Carcinogenicity Signatures
Set type: small molecule perturbation
Association: gene-small molecule perturbation associations by differential expression of gene following small molecule perturbation
Measurement: gene expression by L1000 assay

cb7950998 perturbation at 24 h in MCF10A.TP53.M (Carcinogenome)

Increased expression (524):
MTHFD2, TXNRD1, PCK2, GLRX, PTGS2, POLD4, P4HA2, STXBP1, AARS1, CHAC1, CCDC92, PYCR1, MSRA, SLC1A4, DNAJB2, HMOX1, RAP1GAP, ASNS, ST6GALNAC2, CHIC2, CARS1, PHGDH, GARS1, SARS1, GRB10,
IL1B, PSAT1, TRIB3, SLC7A11, ARHGEF2, ALAS1, GFPT1, NDEL1, TES, CTSL, ATF4, TRIB1, BNIP3L, XPOT, VSIG2, CDPF1, SHMT2, GFOD1, CCNA1, FHL2, CEBPG, RELB, YARS1, EIF4EBP1, LRP10,
TP53BP2, SQSTM1, LOC128125814, ATF3, IFRD1, EDEM1, COMP, DNAJB9, NUPR1, WIF1, MYH9, WIPI1, PRSS8, LARP6, GDI1, RHBDF1, ABHD4, LOC102724560, SLC67A1, LAMB3, HERPUD1, NUCB2, GTPBP2, CD55, GSTZ1,
RRAS, MYO5A, INPP4B, MAFG, PLAUR, STX5, CSRNP2, SYNGAP1, WARS1, KDM6B, SERPINE1, SLC3A2, UPP1, PMAIP1, NCK2, EHD1, TMEM184B, SERPINB8, HDLBP, UFM1, SLC2A6, NPC1, HAX1, MAP1LC3B, MFGE8,
IL1A, NLRP4, PRRG1, GMPPA, BHLHE40, KCNK1, FYN, PPP2R5B, TMEM40, ITGB5, RNF19B, MAP4K4, RALA, TICAM1, CAMSAP2, COPG1, ATP2B1, PHLDA3, PDLIM1, ST3GAL1, SLC6A9, DUSP14, CANT1, HBEGF, TGFB1I1,
G0S2, MKNK1, MNT, BSDC1, CHMP4B, AGR2, METTL25B, KCMF1, ALDOC, CALCOCO1, HMGCR, PYGB, RPS6KA2, SPATA2L, NRBF2, STX8, RNF103, ZC3H12A, PXDC1, ATOSB, STC2, TARS1, HMGCL, RIOK3, SLC1A5,
MUC13, AMOTL2, VPS37C, SERPINB7, ATMIN, TNIP1, MINDY3, JMJD1C, CDK19, PPP1R15A, HIVEP1, CSGALNACT2, RNF170, PSEN1, ITFG1, PLSCR3, MPST, SPAG7, WBP2, ATXN1, DLGAP4, TUFT1, PPP1R11, ZYX, DUSP4,
WNT7A, PPARD, TMEM59, PDGFA, PRAF2, MAFF, CACFD1, EPHA2, INHBA, ZBED2, MICAL1, ARMCX3, DUSP5, DRAP1, CAMTA2, HSPA13, NIBAN1, LPGAT1, YIPF4, VEGFA, PARVA, MTMR11, MYO1D, LYPLA1-TCEA1, ATP9A,
MARS1, ASS1, KCTD5, FUT1, RNF24, BCL10, STX1A, UGDH, WFS1, SLC30A1, UNC5B, AP1G1, KRT16, DUSP10, KRT34, MAPK6, CSNK1E, TNFRSF12A, TFE3, TNFAIP1, HYOU1, TRIM8, INTS3, TWF2, SLC2A1,
PGLS, SMURF2, OPTN, RUSC2, ADAM9, IGF2R, INPP1, AHNAK2, PIGV, MGLL, GOLGB1, CDA, COPZ2, P4HA1, FBXL12, TSC1, INPPL1, NARS1, SMURF1, FAM114A1, FDFT1, NFE2L1, GABARAPL1, TFF1, MYL4,
SLC50A1, CREB5, NCF2, STX4, DUSP8, ULK1, DOCK6, RAB8B, R3HDM2, TPM1, CCNG2, PJA2, GSK3B, KLF7, WHR1, ITGAV, TRIM16, GALE, CCPG1, AXIN1, PLP2, LOC114841035, NR1I3, WDR13, MKNK2,
MAN2A1, RELA, ABCB6, ZNF281, USP6NL, UGGT2, SARAF, RBCK1, FBN2, LNX1, WBP4, RB1CC1, DNAJC12, TCP11L1, CALU, CLIP1, MACF1, SIL1, SLC9A1, LYRM1, ITGA5, RRAGC, MMP24OS, LIN37, AVEN,
VEGFC, ACTC1, ADGRG1, ZNF862, ACVR1, ASAP2, RGS2, RHOF, EPRS1, SIRT1, PACS2, LAMC2, MLPH, ALOXE3, PFKFB3, GID4, GTF2IRD1, ARL2, FST, SMPDL3A, SRPK3, SMARCAL1, PIEZO1, GCC2, TBL1X,
ACTMAP, TMEM39A, IL36RN, CIRSR, YPEL5, MAP1B, TMBIM1, MACO1, ZNF358, GPR137B, CLDND1, ISG20, IRF9, SH3GLB1, RNF187, CDC42BPA, STAMBP, ULBP2, IL1RAPL1, ALCAM, WDR44, CASK, OSGIN1, PORCN, TERF2IP,
S100P, SEMA3B, RAB5B, JOSD1, KIAA0513, UBAP1, OXSR1, QSOX1, PLK3, VPS37B, CHMP7, TFF3, CLIC4, SLC12A2, COL5A3, COX7A2L, HAGH, KIF3B, CDYL, CUX1, CCL3L3, MAPKAPK2, GPC1, SH3BGRL3, SNX11,
CEP170B, CYTH1, COL5A1, ELF4, LOC124907782, CREB3L2, FAXDC2, FN1, ANKRD11, NT5E, FAM50A, IRS1, ABCA2, MON1B, MYH3, LRRFIP1, YIPF3, IBTK, ADAP1, POLI, ETHE1, GPR153, BAMBI, SH3D19, NMNAT2,
HECTD4, RAB32, NPIPB5, FADS2, SEC24A, FGF9, RASAL2, SH3GL1, PLEKHO2, TJP1, HSD3B2, EGR3, SLC22A3, PRDM1, MED13, TMEM265, SLC2A10, DIP2C, ESYT1, P3H1, DAPP1, PKP1, ARHGEF5, AKTIP, CDC42BPB,
RALB, LITAF, DHRS9, MBD1, SLC31A1, AZIN2, SUGCT, IRGQ, CDC42EP2, ERCC1, TTC17, IGBP1, APOBEC1, TNIP2, NMRK1, RABGGTA, RTN3, SHISAL1, COG5, SLC75A1, HSD11B1, MISP, SOCS6, GCC1, PLAU,
KMT5B, LMBR1L, TMCC1, PLEKHM2, IL36G, CUL7, CDIPT, TTLL1, KLHL21, CCSER2, CD82, ITPRID2, ARID4B, KLC3, NDRG1, ZBTB22, STK38L, KRT17, MICU1, RAB33A, IL4R, HCFC1R1, BLVRB, PHF21A, ACLY,
INF2, SEC16A, IDS, MAPK3, ITPKC, GRIA2, TMEM127, DDA1, LOC112694756, CHMP5, NUP58, H2AC6, PALLD, IGF2, AK5, SERTAD3, MANBA, ABTB2, KRT23, FOSL1, INHBE, IRF6, CTIF, ADRA2C, EVA1B,
RHOQ, STXBP2, POLR3D, SDC4, MBOAT2, COL17A1, FEM1C, TINF2, CDR2L, NTM, CHD1, TIMP2, UQCR11, GATA6, JARID2, MVD, PSD3, RYBP, SULF1, GK, VPS9D1, ULBP1, CXCL3, SYNE3

Decreased expression (747):
PCNA, STMN1, POLE2, MCM3, KIF20A, DCK, CDK4, CCNB2, CDC20, PSRC1, MYBL2, PARP1, CCNA2, ASF1B, FABP5, RFC2, NUP85, HSPA1A, UBR7, NUSAP1, MCM10, UQCR10, FEN1, BIRC5, MAD2L1,
KIF14, NEIL3, DEPDC1, KIF11, CDC45, PLK1, TRIP13, OIP5, NUP93, THAP11, BRCA1, MSH2, BZW2, PARP2, SPC25, CD320, TSPAN6, SUV39H1, DTL, CDC6, MCM5, TOP2A, DLGAP5, NCAPH, CDC7,
CRYZ, PAFAH1B3, SESN1, MCMBP, PRPF4, CDK1, GINS2, HAT1, LRIG1, COQ3, POLE3, GRWD1, TMPO, UNG, KIF18B, SMC4, SRSF2, MCM6, TIPIN, KIF15, B4GAT1, LSM6, NUP37, MCM7, ERCC6L,
TTK, MIS18A, SHQ1, HSPB1, CYCS, CHAF1A, EXO1, CCNF, PSMB8, ITGAE, NASP, GINS1, GINS3, DNTTIP2, POLR2K, NAT10, PARPBP, RFC5, PSME1, CHAF1B, WDR3, SPDL1, TEX10, ADI1, S100A4,
AURKB, RFC3, SLC25A10, DNMT1, C1QBP, POLD1, MAPK13, ZNF83, TP53RK, CHRNA5, CPNE3, CDCA3, MCM4, ASPM, FASTKD5, FANCI, RUVBL1, RNASE7, TSPAN3, UCHL5, DNAJC15, SLC37A4, NUP62, DFFB, HDAC2,
GEMIN2, PSMG1, ELAC2, HMGB2, SNRPA1, CDC25A, TWNK, NOLC1, IARS2, KIF18A, PRPF31, WDR76, FIRRM, NEK2, NDC80, CIAPIN1, DSCC1, SLC25A46, GTF2A2, CENPA, PSME3, HOXA5, PSME2, CENPM, TMX1,
CASP8AP2, CCNB1, GMNN, PDSS1, CISD1, PIK3R4, PFAS, FASTKD3, DBF4, HACD3, RRS1, RPP30, BLM, YKT6, NLRP2B, NIPSNAP1, NCAPG2, VRK1, MYCBP, MRPL12, MRPL3, POLA2, HJURP, DSN1, NT5DC2,
HELLS, KIF23, FOXM1, EXOSC9, NDC1, TIMM8A, BORA, LMNB1, COASY, TROAP, HNRNPM, RBL1, NCAPD3, UBE2C, RPP25, ATAD2, TSEN2, ITGB3BP, CENPU, TFDP1, PPM1G, DNA2, ABCE1, BAG3, RFC4,
CENPX, FBXO5, MRTO4, SDHB, KIF4A, CDC25C, AURKA, WDHD1, SMNDC1, POLR2H, RFWD3, HNRNPAB, WDR77, MRPS7, DHX29, TK1, ZBTB24, RPA3, DHFR, ASF1A, TCERG1, ANAPC1, CUTC, POLR1G, DONSON,
UMPS, TACC3, ATAD5, PSIP1, FKBP5, ETFB, DDX19A, RAD51AP1, CHEK1, PYCR3, MKI67, TRA2B, HMMR, NUP205, CDT1, NOP16, ZMYM1, GFUS, RMI1, ABHD10, SNRPD3, TRIM28, USP1, CSTF1, PBK,
RRM1, NDUFS3, DPH2, PSMC3IP, MRPL16, CDC23, EPM2AIP1, NDUFB6, ATF7IP2, POLR1A, NUP107, PWP2, CSTF2, ZNF544, PMS1, CBR1, SSBP1, NOP56, OXA1L, SDHD, WDR12, AMDHD2, CEP76, PALB2, NSMCE4A,
SUZ12, CEP55, POLR3K, SLC26A2, NUP160, BRIX1, DENND2D, GEMIN6, BCCIP, HADH, DNAAF2, SHMT1, SMIM8, SHCBP1, TUBA1B, PRC1, RFX5, POP5, CDCA8, RBM14-RBM4, TDP1, HNRNPR, HNRNPF, NAA15, DNAJC9,
CCP110, TTC27, SRSF3, CENPN, SNRPF, PGAM4, SNRNP25, PMPCA, FAM216A, GPD1L, PYDC1, FRAT2, THEM6, GEMIN4, NDUFA8, OSGEPL1, ELP4, EBNA1BP2, CHEK2, MYO19, NOL8, TRMT61B, TSPYL1, PRUNE1, TBP,
ZSCAN5A, TPX2, RACGAP1, ACYP1, GTPBP8, ARHGAP11A, TUBGCP4, TFAM, CENPS-CORT, GCFC2, HMGN2, CDKN3, HNRNPA2B1, ATP5MC1, TASP1, TUBB6, MPHOSPH10, RUVBL2, RRM2, NOC3L, NELFCD, NAE1, ZNF207, GNPDA1, TARDBP,
PRCP, OSGEP, SDHAF3, SNRPD2, CDK2, PGRMC1, PLEKHJ1, USP39, PTCD3, WDR43, CCT7, ANP32E, TSFM, EZH2, URB2, ORC3, HMGB1, SRSF1, MRPL34, GTSE1, PIMREG, NEMP1, TIMELESS, NCAPD2, MNS1,
NUP155, TRAP1, ZMYM3, EIF4A3, STARD7, ZNF551, DLAT, POLR2L, SUPT16H, TPGS1, PAICS, CCDC51, KIF20B, G3BP1, DARS2, KITLG, MRM2, HSPE1, PRR7, DTYMK, AHSA1, ZNF274, PARP16, FN3KRP, KIAA0586,
POLR2D, TBC1D10C, PEX3, RAD54B, ZNF324B, DHODH, CLN6, CCNE2, MRPS34, EAPP, HEXIM1, PGM1, SRSF7, PSMD6, CTNNAL1, GAR1, ALG3, THUMPD2, HSPA8, CENPC, HSD17B10, CCNC, TMEM109, ZWILCH, ACOD1,
TOMM6, LCMT2, PPIH, SNRNP40, ATP5MC3, GTF2H4, POLA1, SNRPE, NHP2, DDX39A, LSM5, ZDHHC6, PRORP, IPO4, TRMT5, SHPK, METTL17, AUNIP, MRPL17, CACYBP, MRPL19, PRMT3, NDUFC1, MSH6, TUBG1,
CKAP2, TEDC2, MPHOSPH9, CKLF-CMTM1, PAXIP1, RPUSD2, AK8, ANXA2, TCOF1, EED, BTN3A2, SKA1, ATF5, RAD54L, MRPL18, XRCC6, IL27RA, NUDT9, DHRS11, GTF3C4, TSEN34, LARS2, UXT, RIOX1, ECHDC1,
BARD1, CBR3, HEATR3, TAF5, NARS2, TMCO1, PCCB, ANP32A, UBE2G2, HSPD1, MOCS3, ORC6, LSG1, MGST2, SAE1, MAT2B, FXN, PCMT1, GPN3, FANCG, PAGR1, HAVCR1, H2AX, NEK4, PIH1D1,
SEC23IP, AKT1, SPAG5, HSPA14, SNRPB, PCLAF, MDN1, ELAVL1, ECD, NPAT, PSMB9, WDCP, HLTF, PTTG1, KIFC1, DHX30, POLE, PATZ1, CKS2, DUT, NOAZFP, RPIA, CCND3, CCDC86, CCT3,
CAVIN2, UBIAD1, EXOSC2, TRMT11, FRG1, PA2G4, TCTN3, NUP43, PSMD5, CLPX, DDX28, SNRPG, FBL, RBM12, VAV3, HLA-C, ZNF45, CENPI, PTGES3, PRR15L, POLG2, NXT1, CENPQ, MDH1, RRP1B,
TYMS, PUS3, GYS1, COA1, LSM3, MDC1, QSER1, POLK, FAH, SS18L2, FANCA, MIS18BP1, ILF2, EXOSC5, CTR9, RAD51, PHB1, FZD7, RAB33B, PUS7, NUFIP1, AP5M1, QTRT2, ATP5PB, CCT4,
RITA1, NUDT1, HAUS5, MCM9, TATDN2, TRAPPC4, E2F8, TOR3A, PLS1, QRSL1, MBIP, HNRNPD, PLSCR1, B4GALT6, INCENP, ZWINT, ZNF227, CCT2, VANGL1, TMX2, NLE1, MRPL39, TTI1, PUS1, DDX1,
KDM1A, NAP1L4, SOCS5, SERBP1, TRIM6-TRIM34, COMMD8, WDR73, LBR, PLK4, TRIM68, CYREN, SLC25A5, LOC102724594, GART, DCAF15, CDKN2C, DHX57, ELP5, PMCH, FAT2, TMT1A, PARL, LAS1L, C1GALT1C1, FXYD2,
DNTT, LAGE3, DKC1, KIF22, CSE1L, BLMH, MAGEB2, PDF, APOO, MRPS16, PYGL, SYNCRIP, ID3, ATP6V0B, AFG3L2, UTP6, EMC8, UTP18, TRAIP, SLC19A1, MTREX, COQ8A, APPL1, PNPO, ELOVL6,
DDX46, TPK1, JADE2, SELENOW, CCT6A, PSMA2, SLC25A2, TCTN1, CFI, COQ9, SNRPA, MRPL35, PUF60, CFAP298, NOC2L, YEATS4, CA9, HAUS7, SUOX, IDH3A, TUSC2, SYNJ2BP, RSAD1, PIK3R3, OGFOD1,
MTA2, BEX4, MAP4K1, ZNF200, VBP1, SLC25A12, AP1B1, PAIP2B, TUFM, MAPKAPK3, KRT13, IFRD2, WRAP53, TTF1, TMEM177, TSPYL5, GRSF1, RAD51C, AUH, MED24, SFMBT1, RAB27A, MPZL2, CPAP, SERPINA2,
CEBPZ, GIMAP6, COA3, PSMA3, NOL11, TMSB10, ALDH18A1, ATP5PF, TFCP2L1, GALNT14, EIF4E, CYP2R1, UBA3, C2CD5, NIP7, GSDMD, GINS4, MTPAP, STOML2, TIMM8B, PISD, SF3B3, CBFB, MRPS14, TFB2M,
LY6D, BTBD1, DCTPP1, SPCS1, MGA, STX10, BUB1, COX16, ACP6, GPD2, XYLT2, SLC35F2, RNFT2, FANCC, KNTC1, SRSF9, RTL10, XPO1, MAGEA12, INTS14, PRKDC, MRPS2
